Organism: Homo sapiens
Source: Enrichr library LINCS L1000 Chem Pert Consensus Sigs
Set type: genes differentially expressed after treatment with a drug or compound
Resource: https://maayanlab.cloud/sigcom-lincs/#/Download

Up-regulated or higher (245):
A2M, ABLIM1, ADAM10, ADAMDEC1, AGGF1, AMACR, ARFGAP2, ARHGEF40, ARL4A, ARMCX2, ATP6V1C1, ATP9A, AUTS2, AVL9, AZGP1, BBOX1, BCAM, BEX3, BHLHE41, BRCA1, BTG2, CCDC47, CCL2, CCL5, CCNA2,
CCNB2, CD27, CD36, CD93, CD96, CDC25B, CDC42EP3, CDC42EP4, CDH1, CDK4, CDKN1B, CENPU, CHAC1, CLDN3, CLDN8, CLEC2B, CLTB, CLU, COL5A2, COPS7A, CRK, CRNKL1, CRYBG1, CSE1L, CSF2RB,
CTBP2, CX3CL1, CXCL10, CXCL13, CXCL14, CXCL9, DAAM1, DYNC1I2, ECHS1, ECI2, ECPAS, EFHD1, EFNA4, EHF, EIF5B, EPB41L4B, EPHB2, EPHX2, ESR1, ESRP1, EXOSC4, EXPH5, FAIM, FCN1, FGFR3,
FHOD3, FILIP1L, FOXM1, GALC, GALNT3, GALNT6, GBP1, GGCT, GINS2, GNAS, GPRC5B, GREB1, GSPT2, GTF3C4, GZMK, HACD3, HAT1, HLA-DPA1, HLA-DQB1, HMG20B, HNMT, HNRNPAB, HNRNPH3, HOXD1, HSD11B2,
HSPA1A, HSPA2, IER2, IKBKE, IL27RA, INPP5A, ISOC1, ITGA6, JCHAIN, KANK1, KHNYN, LANCL2, LEF1, LTB, MAD1L1, MAN2A1, MAP2K6, MAP7, MARCKSL1, MBNL1, MCCC2, MET, MFAP2, MFHAS1, MICAL2,
MINPP1, MMP11, MMP7, MPPED2, MSH2, MSH6, MXD4, MYL9, NEBL, NEMP1, NFATC3, NOTCH2, NR1H2, NRIP1, NTRK2, NUAK1, NUDCD3, NUDT4, NUP85, NUP93, NVL, OLFM1, P2RX5, PARP2, PBX3,
PCP4, PDCD4, PDGFC, PHKA1, PLEKHA5, PLK1, PLK2, PMEPA1, PODXL, POLA2, PON2, PPM1H, PPP1R3C, PPP2R1B, PRKAR1A, PRKAR2A, PRPF31, PURA, PYGB, QPCT, RAB38, RBBP8, REPIN1, REST, RHOBTB3,
RIPK2, RNASE6, RNF38, RNF43, ROCK2, S100A6, SAMM50, SCAND1, SCGB1D2, SCGB2A1, SCGB2A2, SCUBE2, SERPINI1, SFRP4, SH3BGRL, SH3BP4, SLC2A10, SLC38A1, SLC39A6, SLC39A8, SMAD1, SORD, SORL1, SP3, SPDL1,
SPECC1L, SPOCK2, SPOUT1, SRSF1, STK38L, SUV39H1, SYNGR2, TACSTD2, TAPBPL, TCEAL9, THAP11, THBS1, THEM6, TM9SF3, TMEM176B, TNFSF10, TNS3, TOR1A, TOR3A, TOX3, TRIM8, TRPS1, TSPAN12, TSPAN6, TSPYL4,
TST, TXNDC9, TYR, TYW2, UBXN4, USP1, USP22, WFDC1, WT1, WWTR1, ZBED5, ZBED8, ZBTB38, ZDHHC4, ZDHHC6, ZIC1, ZMYND8, ZNF302, ZNF589, ZW10

Down-regulated or lower (247):
ABCA8, ABCC3, ABCG2, ACKR4, ADA, ADAMTS1, ADAMTS5, ADH1B, ADH7, ADIRF, ADM, AGTR1, AKAP12, AKR1B10, AKR1C2, AKR1C3, ALDH1A3, ALDH3A1, ALDH3B1, ANGPTL4, ANPEP, AOX1, AREG, ARPC3, ATP8B1,
BACE2, BAG2, BBOF1, BEX1, BICC1, BPIFA1, C3, C7, CASP2, CAV2, CCL18, CCL20, CCN5, CCNB1IP1, CD300A, CDC42SE1, CDKN1A, CEMIP, CES1, CES2, CFD, CHRDL1, CLDN7, CLEC3B, CLGN,
CNIH1, COL6A1, COLEC12, COX6A1, COX6B1, COX7A1, CSTA, CXCL1, CXCL5, CXCL8, CYB5A, CYBB, CYP1A1, CYP3A5, DBN1, DDIT3, DHRS2, DIP2A, DKK1, DKK2, DMXL2, DNAJB4, DNAJC6, EIF3K, ELANE,
ENO2, ENPEP, ENPP2, EPN2, EREG, ETV5, EYA1, F13A1, F2RL1, F3, FABP5, FADS1, FBLN1, FBN2, FBXW12, FCGR3B, FCGRT, FEZ1, FGB, FHL1, FOLR2, FOXD1, FTH1, FXYD5, G0S2,
GCLM, GCNT3, GLDC, GLRX, GNG11, GRK5, GTF2H3, HAUS2, HCLS1, HGF, HILPDA, HMGA1, HMGCS1, HMOX1, HNRNPL, HSD11B1, HSD17B7, ID2, IDH3A, IFITM2, IL1RN, IL6, INSIG1, ISL1, ITPR3,
JMJD6, JPT1, KRT13, KRT7, LACTB2, LAMA4, LAMB1, LAMC1, LEPR, LMO3, LPAR1, LRRC37A3, LYVE1, MAGEA12, MAGEA3, MAGEA6, MAN2B1, MAOA, MBOAT7, MCOLN1, ME1, MFAP5, MGST3, MLF1, MMD,
MME, MS4A4A, MSMB, MT1M, MUC4, MUC5AC, MXRA7, MYRF, NAMPT, NBEA, NDRG1, NFAT5, NPIPB3, NQO1, NRN1, NTS, OSMR, OSTF1, PAPPA, PDE4DIP, PER1, PGGHG, PI3, PIH1D1, PLA2G2A,
PLAC8, PNMA2, PPL, PROCR, PSMB3, PTGS2, PTPRG, PTPRM, PXMP2, RAB4A, RARRES1, RBM34, RBP4, RECK, RIOK3, RNF125, RPS5, RUFY2, S100A11, S100A7, S100A8, S100A9, S100P, SAT1, SCD,
SCG2, SCG5, SELENOP, SERPINB1, SERPINB2, SERPING1, SLC19A2, SLC1A1, SLC35A3, SLPI, SNAPC1, SOD2, SPRR3, SSR3, SVEP1, SYT1, TCL1A, TEX10, TF, TGFA, THBS2, TM4SF20, TM4SF4, TMC5, TMEM100,
TMSB15A, TNFAIP2, TNFSF9, TPM2, TWIST1, UAP1, UPK1B, VAT1, VGLL3, VSIG4, WASF1, WIF1, WSB1, ZDHHC11, ZDHHC13, ZNF160, ZNF224, ZNF226, ZNF423, ZNF611, ZNF652, ZNF721

Set: Tetrahydropalmatine
